# Up-regulated Genes In Cerebellum Of Dox Treated FRDAkd Vs WT Mice At 20 Wk GSE98790

Organism: Mus musculus
Source: Enrichr library HDSigDB Mouse 2021
Set type: gene signatures collected for Huntington's disease research
Resource: https://www.hdinhd.org/

Genes (23):
- Acot1 (acyl-CoA thioesterase 1)
- Aldh1l1 (aldehyde dehydrogenase 1 family, member L1)
- Atp13a4 (ATPase type 13A4)
- Cabp2 (calcium binding protein 2)
- Casp1 (caspase 1)
- Col23a1 (collagen, type XXIII, alpha 1)
- Cyba (cytochrome b-245, alpha polypeptide)
- Cyp7b1 (cytochrome P450, family 7, subfamily b, polypeptide 1)
- Etnppl (ethanolamine phosphate phospholyase)
- Gask1b (golgi associated kinase 1B)
- Gstk1 (glutathione S-transferase kappa 1)
- Hsd3b7 (hydroxy-delta-5-steroid dehydrogenase, 3 beta- and steroid delta-isomerase 7)
- Krt24 (keratin 24)
- Olfml1 (olfactomedin-like 1)
- Pdlim3 (PDZ and LIM domain 3)
- Pdlim4 (PDZ and LIM domain 4)
- Rida (reactive intermediate imine deaminase A homolog)
- Sat1 (spermidine/spermine N1-acetyl transferase 1)
- Slc1a2 (solute carrier family 1 (glial high affinity glutamate transporter), member 2)
- Slc38a5 (solute carrier family 38, member 5)
- Timmdc1 (translocase of inner mitochondrial membrane domain containing 1)
- Tst (thiosulfate sulfurtransferase, mitochondrial)
- Wnt7b (WNT family member 7B)

Study: GSE98790
